Gene set: LJP005 MCF10A 3H-ruxolitinib-10
Species: Homo sapiens
Database: Enrichr library LINCS L1000 Chem Pert
Set type: genes differentially expressed after treatment with a drug or compound
Resource: https://clue.io/

Up-regulated or higher (36):
- GPRC5A (G protein-coupled receptor class C group 5 member A)
- LRRC15 (leucine rich repeat containing 15)
- COL6A2 (collagen type VI alpha 2 chain)
- AKR1B10 (aldo-keto reductase family 1 member B10)
- H1-0 (H1.0 linker histone)
- IDO1 (indoleamine 2,3-dioxygenase 1)
- DNAJC12 (DnaJ heat shock protein family (Hsp40) member C12)
- DHCR24 (24-dehydrocholesterol reductase)
- AKR1C2 (aldo-keto reductase family 1 member C2)
- BTN3A2 (butyrophilin subfamily 3 member A2)
- CFB (complement factor B)
- ALCAM (activated leukocyte cell adhesion molecule)
- OLFML2A (olfactomedin like 2A)
- TUBA1A (tubulin alpha 1a)
- KIF14 (kinesin family member 14)
- ARID4B (AT-rich interaction domain 4B)
- COL6A1 (collagen type VI alpha 1 chain)
- CEMIP (cell migration inducing hyaluronidase 1)
- CXCL8 (C-X-C motif chemokine ligand 8)
- EGR1 (early growth response 1)
- CTTN (cortactin)
- THBS2 (thrombospondin 2)
- DHCR7 (7-dehydrocholesterol reductase)
- RTL8C (retrotransposon Gag like 8C)
- EREG (epiregulin)
- BIK (BCL2 interacting killer)
- KYNU (kynureninase)
- TIMP3 (TIMP metallopeptidase inhibitor 3)
- TNFAIP6 (TNF alpha induced protein 6)
- A2M (alpha-2-macroglobulin)
- RGS2 (regulator of G protein signaling 2)
- FGG (fibrinogen gamma chain)
- FASN (fatty acid synthase)
- AKR1C1 (aldo-keto reductase family 1 member C1)
- TENT5A (terminal nucleotidyltransferase 5A)
- OBSL1 (obscurin like cytoskeletal adaptor 1)

Down-regulated or lower (38):
MGP SPAG4 HMOX1 AKAP12 MT1M SAMD4A SORL1 ST3GAL5 ADRB2 SCRG1 PTX3 HOPX CD163 ZDHHC6 DDAH1 DMD ACOT9 IL1R2 KRT7 PLEKHJ1 TBC1D31 TBP WASHC4 PAPSS2 LEF1
KRCC1 ADM EED FHL1 TSPYL5 TMEM100 TXNIP F13A1 EFEMP1 BLCAP GSTM3 CHRDL1 MTERF3
